Organism: Homo sapiens
Source: Harmonizome dataset LINCS L1000 CMAP Signatures of Differentially Expressed Genes for Small Molecules
Set type: small molecule perturbation
Association: gene-small molecule associations by differential expression of gene following small molecule perturbation
Measurement: gene expression by L1000 assay

Increased expression (227):
TFPI2, RPL38, RARRES1, TRIM22, GATM, NFIB, TNFSF10, EGFR, GJA1, SELENBP1, GLG1, GSTZ1, ERAP1, SLC25A6, SYT1, HSD17B11, PTP4A1, IFIT3, CSRP1, HLA-G, LAMP3, HPGD, MAN1C1, HOOK2, GOLGA8A,
STAR, RGS2, EFNA1, HERC5, CDKN1A, FCGBP, PDXK, HS2ST1, OAS1, IRS2, SRPX, TESC, FBLN1, ADGRG6, PSIP1, KDM5A, TBC1D8, PYCARD, RHOBTB3, TPR, SLC37A4, N4BP2L2, IMPA2, MYLK, DDX60,
SYNE2, CDKN1B, MAOB, RPS27L, SPRED2, COL3A1, LITAF, ETV1, S100A9, IFRD2, CITED2, HLA-F, ISYNA1, ETFB, MYH11, RBP1, LY6E, OASL, ID1, GOLGA8H, CEBPD, PRDX2, ROBO1, TXNIP, PROS1,
RABGAP1L, ECH1, AKR1C3, TCTN1, SLPI, PLD3, DIPK1A, KRT19, PGLS, CPS1, IFIT1, ASPN, SYNM, BCL6, TMSB15A, PDE4DIP, CYBA, AKR1C2, PCSK1, MAOA, GLRX, AREG, CLEC11A, CTSK, ASS1,
ANXA4, LIG1, NID1, C1RL, XPO7, TUSC3, ADD3, CXCL6, DAPK1, LGALS3BP, ISG15, ECHDC2, VDAC1, ARMCX2, KRT17, SERPINF1, GNG11, PBX1, SH3BP5, 1060P11.3, TCEA2, RNF128, AUTS2, SPRR3, TMEM47,
TOB1, SELENOP, BSG, PRTN3, IFI44L, ABCA1, C14orf132, VGLL4, PTPRO, TMT1A, CREM, APPBP2, IFI6, HOXA5, ADGRG2, RTN2, SEL1L3, BTBD3, IFI44, IFI16, GOLGA8B, PPIC, NELL2, BAD, SNRPE,
IFITM3, PLEKHJ1, TXN, IFITM1, PSMB8, RNASE4, BST2, MX1, PIK3R1, PHYH, AKR7A2, HLA-B, HERC6, OAS2, MFAP5, HNMT, NR3C1, CLU, HSD17B2, ANKRD10, IFITM2, RPL37A, ID2, HSP90B1, KCNJ2,
CYP4B1, GNB5, H2AC25, ACTG2, CDH11, CREG1, EFEMP1, ANO1, VAMP8, S100P, CCNF, NR1H2, COL11A1, CAMK2N1, MMP7, P4HTM, DPYD, OSR2, LXN, ANK3, CHI3L1, CASP1, C1S, DDIT4, DCLK1,
BEX3, SCP2, DUSP6, CRELD2, LAPTM4B, MT1E, UBR7, CLEC2B, GAS1, STAT1, CTSC, MYO5C, CPE, SHC1, NR2F1, SFRP1, C1R, ZBTB16, CTSH, XIST, NR4A2, PRKAR2B, TCFL5, LIMCH1, MMP1,
AMIGO2, OAS3

Decreased expression (223):
ACLY, ACTC1, ADAM12, ADAM19, ADH5, ADM, AHNAK, AK4, ANPEP, ANXA1, ANXA2, APOD, ARMCX6, ARPC3, ASNS, ATF3, BAZ1A, BCHE, BEX1, BPHL, C6orf62, CAV1, CCDC86, CCL2, CCND2,
CD1E, CD24, CDH2, CDK6, CDK8, CEACAM5, CFLAR, CHD7, CHPT1, CKB, CLDN3, CLDN8, CLIC5, CNIH4, COCH, COQ8A, CRIM1, CRYAB, CSRP2, CST1, CXCL9, CYP51A1, DDX21, DESI2, DHCR7,
DLC1, DMTF1, DNAJB2, EAPP, EBP, EDN1, EEF1A2, EFNB2, EGF, EIF5, EIF5A, EMP1, EPHA3, EPHB2, ETS1, EXPH5, FABP7, FASN, FDFT1, FGL2, FLNB, FUT8, FXYD3, GADD45A, GADD45B,
GARS1, GLUD1, GNA15, GPRC5A, HAPLN1, HDAC9, HERPUD1, HLA-DQA1, HLA-DQB1, HMGCR, HMGCS1, HOMER2, HSPA13, IDI1, IER3, IGFBP3, IGHD, IGHM, IGKC, IGKV1-5, IGKV3-20, IGKV4-1, IGLJ3, INHBA, INHBB,
INSIG1, IPO13, IRF8, ITGB1BP1, ITM2A, JCHAIN, JPT1, JUN, KLF4, KRT14, KRT6B, LBH, LDLR, LEF1, LSS, LTF, LY86, LYZ, MAGED1, MAP7, MAPT, MARS1, MICAL2, MICALL1, MOK,
MRPS2, MSMB, MSMO1, MT1M, MUC5B, MYB, MYOF, NCF2, NEDD9, NEK7, NIBAN1, NPR3, NRN1, OAT, ODC1, OXSR1, OXTR, PCOLCE2, PDGFA, PDGFC, PEA15, PELI1, PFKFB3, PIP, PLA2G2A,
PLAAT1, PLBD1, PLOD2, PLSCR3, PNP, PODXL, POSTN, POU2AF1, PROM1, PRSS23, PSMA6, PYCR1, RALA, RAP1GDS1, RCAN1, REEP5, RGS4, RGS5, RHOB, RND3, S100A10, S100A12, S100A2, S100A8, SATB1,
SC5D, SCD, SCGB2A2, SDC2, SEMA3C, SERPINA1, SERPINB2, SERPINE1, SINHCAF, SLC12A2, SLC1A4, SLC26A2, SLC2A1, SLC35F2, SLC7A5, SMURF2, SORBS3, SORD, SQLE, SSR3, STK10, STK17A, SUB1, SYBU, TCF4,
TFF1, TFF3, TGFB1I1, TGFBI, TGM2, TM4SF1, TNFAIP6, TNS1, TOX3, TPM1, TRAPPC3, TRBC1, TTC39A, TUBB2A, TUFT1, TWF2, UAP1, UCHL1, UCK2, USP14, VLDLR, XBP1, YARS1

Gene list: BRD-K49328571_dasatinib_HA1E_24_h_0.04_um
